# BRD-U51024685_HG-6-64-01_HA1E_24_h_0.04_um

Organism: Homo sapiens
Source: Harmonizome dataset LINCS L1000 CMAP Signatures of Differentially Expressed Genes for Small Molecules
Set type: small molecule perturbation
Association: gene-small molecule associations by differential expression of gene following small molecule perturbation
Measurement: gene expression by L1000 assay

Increased expression (54):
RXYLT1 EIF4EBP1 TFPI2 SLC3A2 COMT CTDSPL ASS1 RPS6KA2 ELF5 TCN1 GFOD1 COBL CDC42BPA ROCK2 IFRD1 DDIT4 SLC7A11 EGF ASNS ATF4 NIBAN1 TSC22D3 IARS1 OXTR PHGDH
ACTC1 SHMT2 XPOT PSAT1 ICAM1 HERPUD1 GDF15 TNFSF13 MTHFD2 1060P11.3 CARS1 CTH CHAC1 CBS PCSK1 PXDN GADD45A PYCR1 AARS1 SERPINA3 BAMBI TRIB3 CRYAB SLC1A4 YARS1
MARS1 PCK2 SLC38A1 WARS1

Decreased expression (56):
ADAM28, ALDOC, ARL4C, BNIP3, BNIP3L, CA9, CDH3, CHN1, CLEC2B, COL13A1, CPA3, CYP1B1, DSC3, EMP1, EVI2A, FAM162A, FLRT2, FN1, GABRE, GEM, H1-2, ID1, IER3, INSIG1, KRT6B,
LAMB3, LAMP5, LPAR6, LXN, MAF, MAGED1, MALL, MARCKS, MSMO1, MUC5B, NDRG1, NLRP2, NT5DC2, PHLDA2, PLEC, PLOD2, PRDX4, RRBP1, SELENOP, SFN, SLC16A3, SLC2A1, SPAG4, SPON1, SPRR1B,
SRGN, SRSF6, STX1A, TIMP3, TM4SF1, TMEM45A
